Set: OR10Z1 knockdown 96h PC3
Species: Homo sapiens
Database: Enrichr library L1000 Kinase and GPCR Perturbations
Set type: genes differentially expressed after knockdown, knockout, mutation or overexpression of the named gene
Resource: https://clue.io/

Up-regulated or higher (300):
MYCNOS GDF11 PPP6R2 IZUMO4 SMG7-AS1 IFT54 GPRIN2 MAP1LC3B PTPN13 RFPL3 P4HA1 TEX15 ZNF384 BTBD3 ABL1 ENTREP2 H2BC21 SPOCK3 TRIM10 GPC1 NR5A1 KIR3DL1 OR2W1 GLRA3 LOC100287387
SNX13 TLE1 KIR2DL3 CDH9 CABP1 GABRA5 PI4KA LGI1 ERICH1 STK25 AP4E1 TRIM31 H2BC7 IDS SPAST LARGE1 CABP2 EPM2A TSPAN2 MTRF1L ZMYM6 KCNV1 OR2C1 GCKR OR10H2
H1-10 MED14 ZXDB B3GALT2 ZNF44 SLC1A2 ARHGAP28 FRMPD4 PCDHA6 KSR1 ANP32A-IT1 PPP4R4 BCOR APBB2 PRDM12 DOT1L CCDC87 PAPOLG FBXO46 EVI5 KDSR FOXF2 HRK NEURL1 H2BC10
TAS2R3 GRIP2 FLJ42627 ABCC3 FICD BCORL1 IFNGR2 MBTD1 CHRNA1 ADAM3A LOC100294145 CCDC71 MAGEB4 CPNE6 PCDH11X MST1 RTCA PDE6A CALY CDK8 KLRA1P VHL VPS13A SERTAD3 CEP135
FGFR2 GDPD2 PHF14 MAGEL2 DNALI1 NAT8B FLJ13224 RALGPS1 GAD2 ZNF611 MADCAM1 GNPAT GDNF PDZD7 BLNK NCDN FARP2 SCN11A FAM135A UBE2J1 MBL1P PPARA PPP1R2C MVP SLC7A10
BTBD7 HES2 PIAS1 ZC3H7B CDC14A PLCXD1 AMELX BTRC BET1L LOC100130354 H3C8 GON4L LINC00652 IL37 PARK7 SCAMP5 ANXA13 LMAN2 ASH1L CD40 ELOA2 ST3GAL5 AKAP5 FBXW12 ZMYM5
DRD1 CD48 STAG3L4 GPR63 MOGAT2 AFAP1 CCAR2 TMEM144 HCRTR2 PDGFA GSTT4 GNAO1 SRD5A3 BTF3P11 CHRNB4 RALGPS2 CDK17 MSI1 TMA16 GNAT3 APOC2 CTBP2 GFRA2 PRG3 VAMP1
C5AR2 RAPGEF1 TEAD4 MAPK9 SPAG8 PCDHGB6 TRIM2 OR7C1 HSBP1 SLC9A3 B3GALT5 SWAP70 PDP1 EPB41L5 ADAM22 HPCAL4 DLGAP2 MYO7B FETUB KNL1 RBM26 EPHA3 IFNA6 DCLK2 MYOZ3
HECW1 PATJ SAYSD1 PICK1 AVPR1A USP10 MARK3 TP53I11 H2BC14 LOC57399 WDR7 CTAGE11P GLRA1 KCNJ4 LHCGR IL15RA MAP2K1 H2AC14 GRIK1 GRB7 RHEB PDE12 SOX12 LAMB4 AMH
DELEC1 PLA2R1 KCNA1 SLC66A3 PSD3 SEC14L5 GRM7 ICAM5 DOC2B TEF NENF ZNF355P WNT1 CDHR2 TEP1 TUT4 MAP2K5 FLJ20712 GRM5 RAB40A AGGF1 ATP2C2 H3C12 NPY6RP TRIM13
PSORS1C1 KDM6B TTC22 MARF1 TESK1 KIR2DL1 KCNQ3 ALAS1 RAB30 DAGLA LOC1720 CD160 SMARCA4 FBP1 DIAPH2-AS1 FLJ11292 WFS1 ATP6AP2 NRIP2 SLC5A12 ALDOAP2 HNRNPA3P1 FBXW10B MMP17 TACR1
LRRC31 SPATA31F2P EXO5 HCG4B DNAI1 ROGDI BCO1 MYO1D MAGEB3 MIR622 PPIAL4A PBXIP1 OR2H2 ADRA1B ZNF471 CHD5 RFX2 S1PR5 ADAMTS1 RBM41 TRANK1 NDUFAF5 ASCL2 PYHIN1 PRR15L

Down-regulated or lower (300):
ZIC4, HSPA8, RBM14, DNAJB2, MRPS28, CYP2U1, ASXL1, TLK2, ART4, IL36A, DDX23, PBRM1, IFT88, NPY4R, CALU, POLA1, TRRAP, SMYD5, B9D1, DLD, OCRL, TP53BP2, SERBP1, EFCAB14, SLC7A6,
TIMM9, DNAJC11, ZNF324B, CHRM5, CYB561, SCARA3, NRF1, ANKHD1, RPA2, CNOT9, SLC35A1, LBR, PAICS, DLL3, VDAC3, DENND2D, SLC41A3, TMEM80, KEL, MFAP3, FTL, NOP16, TTC13, TRAV8-3, RNF8,
UTP20, TMEM43, FBXO7, PRM2, CYLC2, DBR1, NSUN3, MSH6, BORCS6, ZNF282, SCML2, RPL3, NAPA, LOC730227, IL3, YKT6, DNAJB12, NELFA, TBC1D8B, TTTY2, PLAC4, THOC1, TSPY1, PHF8, SSTR1,
ZNF408, PROP1, BCL2A1, ZMPSTE24, CD40LG, SIGMAR1, RPIA, ZNF197, MLL4, MFN1, HRC, RHO, FOXJ3, EMP3, GUCY2D, CD8B, ATP12A, CLASRP, HS3ST3B1, ABHD5, FOXE1, B4GALT4, GNPDA1, PLA2G6, GJD2,
IDI2-AS1, TFAP4, NSL1, PDIA5, CD300C, RAD54B, ARHGAP6, GTF3C4, CDK4, LYN, ZNF264, TSC2, MAK16, PRR16, DCAF17, AVPR1B, AZIN1, SDHB, CD93, SYNJ1, ZMYND11, DDI2, XPA, CDC45, NOP14,
PROS1, PLSCR2, XPNPEP1, ATXN7L1, SIRPB1, MCM3, YAF2, TPST1, TTC27, SRSF2, NUP85, TIMELESS, RSAD1, SH3BGR, CLCN7, PLK1, RPA3, PRAME, PRORP, ARFRP1, IL24, FHL3, TAS2R7, RAB2A, LINC00474,
PML, ZNF783, RRP1B, ZZZ3, RUNX2, PAK6, ZNF142, RPS6, TMEM97, BRMS1, SCGB1D1, GJB3, OR3A3, UBOX5, FERRY3, RAB9BP1, CHRNA2, HACD3, RCAN3, TYW1, LHX5, TNS2, FLRT1, PRDM16, PARP2,
MAPK1IP1L, ZBTB7C, CEP85, SUV39H1, KYAT1, ABCE1, GLRX3, POLR1G, GPATCH1, RNF10, SACM1L, ESPN, SMG6, DLEU1, IRF5, MTNR1B, GPR45, ST8SIA2, PRAMEF11, VSX1, GTF3C3, ARAF, CFAP74, MTHFD1, MIIP,
GPX3, NAA80, POLR1E, RPS27, LMTK2, CDH18, TNK2, PSORS1C2, PLEKHH3, C6orf47, SEC61A1, IMP4, REXO4, SLC39A9, AAR2, DCTD, RPL21, IFNA10, TRPM1, CYREN, PPP2R3C, RPL23AP53, SLC4A1AP, METTL18, PCYT1A,
ECD, GPR50, SLC25A17, SLC25A40, GUF1, MYBL2, SFT2D2, NXT2, FSHR, ARL1, SCUBE3, MARCHF7, AGFG2, CSPG4, PIAS2, ZCWPW1, CYTH3, RXRB, INSL6, PDHA1, FOXL1, MAP7D3, CTNS, MAGEA10, PTCD1,
RPLP0, FANCC, DDX18, PCMT1, ATF7IP2, SNX17, APEX1, LOC79999, PRPF4, EFCAB6, TNR, GREB1L, SFMBT1, ADPRH, SNRPD3, OR7E24, FRMD8, METTL17, EEF1A1, PHGDH, RFC3, LRRC41, RNF216, PUF60, ARIH2,
CDC14B, WWOX, FBRS, ZNF266, NOS1, MYD88, SH3GL1, RNF126P1, SNRPD1, FLJ22184, CD96, ELAVL2, CYB561D2, CCP110, ZBTB24, TATDN2, CENPO, ANGEL2, CFAP410, HAS1, VEGFD, RRS1, DRC11, TJAP1, GFRA3
